Organism: Homo sapiens
Source: Enrichr library LINCS L1000 Chem Pert Consensus Sigs
Set type: genes differentially expressed after treatment with a drug or compound
Resource: https://maayanlab.cloud/sigcom-lincs/#/Download

Up-regulated or higher (247):
AAMDC, ABAT, ABCB6, ABCC3, ABHD6, ACE2, ACOX2, ACSL1, ADGRF5, ADGRL4, ADIPOQ, AGT, AHNAK2, AHR, AKAP1, AKR1B10, AKR1C3, AKR7A2, ALDH1A2, ALDH2, ALDH3A2, ALDH9A1, ALG8, ANG, ANXA1,
ANXA5, APMAP, ARHGAP29, ARHGDIB, ARHGEF3, ARL4C, ARL5A, ARMCX1, ASPN, AZGP1, BBOX1, BCHE, BDH2, BGN, BHMT2, BRD2, C2CD5, C6, C7, CD36, CD93, CDH2, CDH5, CDH6, CDS1,
CEBPA, CES1, CETN2, CFAP20, CFI, CHL1, CIAPIN1, CLSTN2, CNR1, CSAD, CTSA, CX3CL1, CXCL14, CYB561, CYP4F3, DACH1, DCPH1, DEGS1, DEPP1, DNAJC12, DOK5, DPYS, ECI2, EFNA1, EFNB2,
EGR1, ELK3, ELMO3, EMP1, EMP2, ENPEP, ERGIC2, ESR1, ETNK1, F12, F8, FHL1, FIS1, FKBP1B, FLRT3, FMO2, GALNT11, GALNT6, GATA3, GATM, GLI2, GNAS, GNG11, GOLT1B, GPX1,
GRIA2, GSTA4, GUCY1A1, HEBP1, HMG20B, HNMT, HOXC6, HPCAL1, IARS2, ICAM2, ID4, IFI16, IFI44L, IFRD2, ISOC1, KCNE4, KCNJ8, KDELR3, LAMP5, LEPROT, LGALS2, LPAR6, LPXN, LRP2, LTF,
LUM, LY86, LY96, LYPD1, MAF, MAFB, MAGED1, MAGEH1, MAOB, MGLL, MGP, MMUT, MREG, MS4A6A, MSLN, MSMO1, MST1, MTMR11, MXI1, NAT1, NDUFA7, NELL2, NINL, NME4, NOL3,
NOX4, NPY, NR2F1, PAK1, PCGF2, PCK2, PCTP, PDGFC, PDZD2, PDZK1, PDZK1IP1, PELI2, PGGHG, PHYH, PIP4K2B, PITPNC1, PLAT, PLCB1, PLEKHA1, PLIN1, PLN, PLP2, PLSCR4, PMEPA1, PNMA2,
PRDX2, PROS1, PYROXD1, QPCT, RAD23A, RARRES2, RBKS, RBP1, RBP4, RETREG1, RGS1, RGS5, RHOB, RNASE6, RORA, RRP8, S100A10, SAR1B, SCG2, SCG5, SCGB2A2, SEC14L2, SERPINA1, SERPINA3, SERPINA5,
SETD6, SFRP1, SHTN1, SLC16A4, SLC2A10, SLC35F2, SLC3A1, SLC47A1, SLC5A6, SMARCA1, SMYD3, SORBS3, SPARC, SPOCK2, SQLE, STUB1, TACSTD2, TBC1D9, TFF1, THBS2, TICAM1, TIMP4, TLR4, TM4SF1, TMEM100,
TMEM14A, TMEM176A, TMEM176B, TMEM45A, TMPRSS3, TNFRSF11B, TNFSF10, TOM1L1, TOP1, TSPAN7, TUBB2A, TXNDC9, UBE2C, UBQLN2, UPP1, VAPB, VCAN, WASHC4, WWTR1, YIPF6, ZBED8, ZDHHC6

Down-regulated or lower (246):
ARF6 IER5 RAB15 EPB41L2 PRKAG2 SOD2 GJA1 RRAGD MMP12 SLC6A8 DKK1 TRIM29 SET AP3S1 CTDSP2 MAP1A TAGLN SPTBN1 HIC2 TPM2 BTG1 STATH PPBP PTP4A1 GCH1
SST SMARCA2 KLF5 EIF2S3 BIRC3 GPSM2 CD248 CDC42SE1 ACTB XPNPEP1 NCK1 PRPS2 ARPP19 TBL1XR1 RGCC RTN3 PELI1 ACTG2 TBC1D9B FAF1 TCP1 PDE4B TNNC1 GZMB S100A8
CASK SCRG1 GLUL RAB8A MYBPC1 SGCD PSG5 ADM UPK1B CHAC1 GPX2 CLEC3B ATP2A2 FOXD1 RTN2 HBD MALT1 FXR1 MYL1 TNNI2 STS NFATC3 KRT5 VAMP1 TTN
PSG6 FTH1 ANXA4 CDKN1C MSH2 CDV3 CKB GZMA FN1 PRPF4 FST MS4A1 CHST1 TACC1 KCNJ2 KRT23 MMP2 IKZF1 DLK1 JUP VEGFA BASP1 PYGM TIMP2 MMP10
ACAT2 SLC25A6 MKRN1 SEMA3C ENTPD4 CYP4B1 FHOD3 ASNS SYNM TGFBR3 PUDP HS2ST1 KRT17 GABBR2 SOCS1 SEC14L1 TTR RTRAF PIGR CFTR PIP PTGDS PIP5K1B JOSD1 ZNF160
S100A9 ADCY1 PDGFD FBLN1 PRPF31 CCN5 ELN CCL2 PRPSAP1 HSPA8 CYP1B1 SDC3 MAP7 SIX2 STC2 EIF3D COL15A1 IFNGR1 WFDC1 SERTAD2 HSPA1A GSN ACTA1 RUNX1 FDX1
CXCL10 PERP DTX4 PLEKHF1 PFN2 PCSK6 HNRNPM STAP1 ELANE KRT7 ACAN GNPTAB KCNN4 IDO1 SIK1 RPS4Y1 TMEM259 CSF2RB OGT PDZD8 BTBD3 SUPV3L1 ABL1 DLG5 AVPI1
SOX10 KAZN UGP2 POPDC3 GNA11 TNFAIP2 RAB11FIP1 HBB LITAF IGFBP1 HSD17B2 SNAP25 CCDC85B TFAP2C YBX3 CBLB GABRP ABCA2 ZFP36L2 TFRC RAPGEF2 MYBL1 CNN3 FNBP1 KLHDC2
DDX3X CFD COLGALT2 PDGFRA APOD PPA1 MCTP2 ACTA2 MYO5C RASGRP3 EGFL6 SERPINB1 TXNIP ELF3 DMD OSR2 SLC12A2 KRT14 KDM1A PTP4A2 COL2A1 RBM3 S100P VTCN1 LBH
MTCL1 TIMM9 RAB5B SYNGR3 GREM1 ACTC1 SERPINH1 PTGS2 SPRR3 GSTM3 SLC17A7 TFCP2L1 TES AREG CLCA4 NCALD FGFR2 SLC7A5 SLC31A2 GAS1 NTRK2

Gene list: Triflusal
